Set: CPC016 MCF7 24H-trichostatin a-10.0
Species: Homo sapiens
Database: Enrichr library LINCS L1000 Chem Pert
Set type: genes differentially expressed after treatment with a drug or compound
Resource: https://clue.io/

Up-regulated or higher (229):
ABCC6, AKAP1, CLP1, DMTN, PAGR1, ETV2, NOP14-AS1, GALR2, NAXD, ADAM17, AP1S1, HIGD1B, HFE, BEST2, TLR5, GNAI3, PLS1, CPNE6, VWA7, CNPPD1, DSG2, RIPOR1, ARL4C, TCP10L3, ACAD8,
MRPL24, ATP6V0A1, AKT1, DLGAP1, DHRS12, ACAT2, EDEM3, EPHA3, ISG20L2, GNAS, BMAL1, CHIT1, PRPF18, ENSA, CD300A, LIG3, ATP6V0A2, FAM168B, CD3E, MEIS3P1, CCKBR, CA4, KCNF1, DLEC1, NPAS1,
CRYGA, C10orf95, AVP, PPP6R1, RMC1, ADARB1, FRS2, ANGPTL2, PPP1R3D, BHMT2, DDX52, BBX, DCTD, NUP62, SMYD3, BCL7C, ABCF3, ZNF586, TAF7L, ALAS1, CACNA1D, CCNA1, EID1, PPIG, CALU,
NEU2, ATRX, NBR1, DICER1, LIMCH1, ERCC5, APOE, ZNF862, CAPN1, CDK10, ANKMY2, CXCL10, FBL, CLPTM1, CEP68, RELB, DNAJC16, BTF3, CTBP1, MTMR7, GRTP1, NOTCH1, ADAM22, MIA2, IGF2R,
COPS8, ACOX3, UBL4A, DST, PTPN12, VCAM1, DPM2, ACAA2, RAB3GAP2, CFH, CDO1, BIRC2, GUCY1B1, CRYGB, GTF2H3, PKP3, CD44, LAMA3, TEAD3, ZNF91, CLU, ADCYAP1, RAP2A, H2AX, AMDHD2,
PTK2B, AHCYL2, ADAM23, GSC2, CD59, IGF1R, ARHGAP28, BIN3-IT1, SNX6, JAG2, PTPRF, GZMK, CCDC144A, DKK3, FBXO24, SNHG20, RASA1, APBB2, LMX1B, GRM1, CXCR6, BAP1, PMVK, DKFZP434A062, NCR3,
MAP2K2, CTNNA1, ANXA9, KDM6A, HLA-F-AS1, HS2ST1, CCND2, ANGPT2, GK, CACNA1F, CBFA2T2, PTGES, CDKN2D, ACO2, DAPK1, BATF, HAB1, MPIG6B, AURKA, LHCGR, CLPX, CTSS, ALDH7A1, EN2, CCT6A,
GLIPR1, ABCD3, ABCC3, IGFALS, APOOL, SLC17A7, CRYGC, LEPR, GRK6, ACADL, ZWILCH, ELP4, DTL, CRH, IRS1, GHR, COPS7B, MCOLN1, AKR1C2, ITGB4, ZWINT, CRISP1, LINC00115, CCNA2, GUCY1B2,
NFIB, TRIM2, ECEL1, COL1A1, CARD8, GADD45A, CA12, ATF7IP, IGHM, KRIT1, AOX1, CDS2, APIP, ARID4B, TLCD3A, SPP1, TIMP2, ABAT, DNMT3L, HERC6, ALDH18A1, HMGXB4, NHLRC2, GRB10, C2CD2L,
DR1, ANP32A, EI24, CEP162

Down-regulated or lower (228):
CD8A ACTN4 CLCA1 APPBP2 CD86 HADHA HLF TAF11 STAT5B ZNF93 EED HLA-DMA ARMC8 CALY HLA-DRA CLEC1B B3GALT1 RAC2 TOP2A CLIC3 JPT2 GYS1 ARID4B CD3G GAPDH
CCL18 FBXO11 TAF6 FERMT2 ADCY1 GCNT1 GLRX3 HMG20B GUCY1A2 GGCX EYA2 CLINT1 CYP4A11 ALDOC CHRNA4 EPS8L3 ZNRF4 IFNA10 ASB1 USP14 CD207 ZNF839 GFI1B ARL6IP4 ASAH1
DIMT1 JMJD6 CXCR1 ATP6V1A NQO2 OXCT1 AOPEP GOSR1 ASGR1 TRAPPC6A AASDHPPT HLTF RPN1 EFCAB14 USP7 CACNA2D1 ADD3 DDR1 PXMP2 BLK CCHCR1 AMH CTRL AFF1 TCERG1
SYNE2 CDKL5 DBP ADCY2 CCT8L2 POLD4 CRYZ HSDL2 ELK4 RFX5 CLCN3 GPR65 POLR1HASP BAHD1 NUSAP1 CASP10 AIP ALDOA HK2 ZRSR2 BTN3A1 ATP9A PSRC1 APOBEC3G ELMO1
ACTR2 IKBKE NENF CIRBP ADGRE3 CGA WIPF2 GPR25 UBE3C PIGB POP4 NCK2 GLOD4 CD7 DIAPH1 C7 KLF15 ATP6V1D FBRS ADAM5 COL5A1 ADSL CD47 POU2F2 LPGAT1
CAPZB ARAP2 BLCAP DGCR6L APEH FBXO42 DDX43 HILPDA FKBP1A MNAT1 ANKLE2 MACF1 ANKRD27 LINC01565 INF2 AGK DEGS1 CNOT7 COA1 OPTN ACTR5 CD4 BBS4 ALDH9A1 PCM1
CABIN1 CEP57 AMD1 DUSP4 UTP25 MOG ASMT APAF1 ACTB ASB8 TCF3 COL4A3 GMIP PLK1 BPHL TMCO1 CD244 HOOK1 FGF18 CCNP BCLAF1 AGER EPB41L1 ATP2C1 EBP
HEATR1 DAXX UBE2L6 BMP4 CD84 KNG1 ATP2A3 IGF2R MSX1 FBLN2 FRZB CCZ1 SMNDC1 DVL2 ZNHIT1 DNAJA2 FRMPD1 ARHGEF12 BAZ2A P2RY13 CHD3 DNAJC4 NR3C1 AARSD1 ASPN
GABRR2 EIF1 CCNT2 CDC14A ARHGEF17 PMS2P1 CCDC93 HROB ADGRB1 MYL9 DSP ANXA5 NVL SHB ARHGAP25 FRAT2 SLC25A46 CTNND1 CD6 FGFR2 CD44 VAV3 GPATCH3 EIF2AK1 AKAP13
GPR161 ATP5MG ZC2HC1C
